Arbutin_COLO 205
Homo sapiens, Harmonizome dataset Tahoe Therapeutics Tahoe 100M Perturbation Atlas

Arbutin perturbation in COLO 205 cell line (Tahoe Therapeutics)

Set type: drug perturbation
Association: gene-drug perturbation associations by differential expression of gene following drug perturbation
Measurement: gene expression by RNA-seq

Increased expression (100):
- BTBD9 (BTB domain containing 9)
- HSP90B1 (heat shock protein 90 beta family member 1)
- CANX (calnexin)
- MYH9 (myosin heavy chain 9)
- MBNL2 (muscleblind like splicing regulator 2)
- LDHA (lactate dehydrogenase A)
- EGLN3 (egl-9 family hypoxia inducible factor 3)
- VEGFA (vascular endothelial growth factor A)
- DSCAM (DS cell adhesion molecule)
- PTEN (phosphatase and tensin homolog)
- ATP2C2 (ATPase secretory pathway Ca2+ transporting 2)
- MGAT5 (alpha-1,6-mannosylglycoprotein 6-beta-N-acetylglucosaminyltransferase)
- BCLAF1 (BCL2 associated transcription factor 1)
- UBR2 (ubiquitin protein ligase E3 component n-recognin 2)
- RUNX1 (RUNX family transcription factor 1)
- HDLBP (high density lipoprotein binding protein)
- SPATA13 (spermatogenesis associated 13)
- MLPH (melanophilin)
- RPL3 (ribosomal protein L3)
- DSPP (dentin sialophosphoprotein)
- PCK1 (phosphoenolpyruvate carboxykinase 1)
- RNF43 (ring finger protein 43)
- P4HA1 (prolyl 4-hydroxylase subunit alpha 1)
- PADI1 (peptidyl arginine deiminase 1)
- UBAC2 (UBA domain containing 2)
- NDRG1 (N-myc downstream regulated 1)
- ARHGAP26 (Rho GTPase activating protein 26)
- PRELID2 (PRELI domain containing 2)
- ERRFI1 (ERBB receptor feedback inhibitor 1)
- RNF149 (ring finger protein 149)
- SRRM2 (serine/arginine repetitive matrix 2)
- PARP4 (poly(ADP-ribose) polymerase family member 4)
- SNTB1 (syntrophin beta 1)
- H1-0 (H1.0 linker histone)
- ABHD2 (abhydrolase domain containing 2, acylglycerol lipase)
- GNPDA1 (glucosamine-6-phosphate deaminase 1)
- HYOU1 (hypoxia up-regulated 1)
- SREBF2 (sterol regulatory element binding transcription factor 2)
- MCTP2 (multiple C2 and transmembrane domain containing 2)
- RALGAPA2 (Ral GTPase activating protein catalytic subunit alpha 2)
- ADAR (adenosine deaminase RNA specific)
- RBM26 (RNA binding motif protein 26)
- ARHGEF10L (Rho guanine nucleotide exchange factor 10 like)
- PDIA3 (protein disulfide isomerase family A member 3)
- ARGLU1 (arginine and glutamate rich 1)
- STYXL2 (serine/threonine/tyrosine interacting like 2)
- GOLGA4 (golgin A4)
- DDX17 (DEAD-box helicase 17)
- HNRNPA1 (heterogeneous nuclear ribonucleoprotein A1)
- MSI2 (musashi RNA binding protein 2)
- EHF (ETS homologous factor)
- GOLGB1 (golgin B1)
- ESYT2 (extended synaptotagmin 2)
- ITGA6 (integrin subunit alpha 6)
- AHNAK (AHNAK nucleoprotein)
- CMIP (c-Maf inducing protein)
- NKD1 (NKD inhibitor of Wnt signaling pathway 1)
- NCOR2 (nuclear receptor corepressor 2)
- FNDC3B (fibronectin type III domain containing 3B)
- COPA (coat protein complex I subunit alpha)
- SUPT5H (SPT5 homolog, DSIF elongation factor subunit)
- MKI67 (marker of proliferation Ki-67)
- FAT1 (FAT atypical cadherin 1)
- AFF1 (ALF transcription elongation factor 1)
- ERO1A (endoplasmic reticulum oxidoreductase 1 alpha)
- SAMD4A (sterile alpha motif domain containing 4A)
- ZMYND8 (zinc finger MYND-type containing 8)
- FHIP1A (FHF complex subunit HOOK interacting protein 1A)
- HDAC4 (histone deacetylase 4)
- UTY (ubiquitously transcribed tetratricopeptide repeat containing, Y-linked)
- SORBS1 (sorbin and SH3 domain containing 1)
- DNM2 (dynamin 2)
- RREB1 (ras responsive element binding protein 1)
- CDK5RAP3 (CDK5 regulatory subunit associated protein 3)
- ZKSCAN1 (zinc finger with KRAB and SCAN domains 1)
- GBE1 (1,4-alpha-glucan branching enzyme 1)
- ERCC5 (ERCC excision repair 5, endonuclease)
- OARD1 (O-acyl-ADP-ribose deacylase 1)
- TSPYL2 (TSPY like 2)
- FTH1 (ferritin heavy chain 1)
- MYO10 (myosin X)
- ZNRF3 (zinc and ring finger 3)
- YEATS2 (YEATS domain containing 2)
- LRBA (LPS responsive beige-like anchor protein)
- SBF2 (SET binding factor 2)
- LASP1 (LIM and SH3 protein 1)
- SH3PXD2A (SH3 and PX domains 2A)
- CDHR2 (cadherin related family member 2)
- NEBL (nebulette)
- TENT2 (terminal nucleotidyltransferase 2)
- TRIM2 (tripartite motif containing 2)
- APLP2 (amyloid beta precursor like protein 2)
- KIF16B (kinesin family member 16B)
- ALPK1 (alpha kinase 1)
- PHC3 (polyhomeotic homolog 3)
- TJP2 (tight junction protein 2)
- ZNF148 (zinc finger protein 148)
- RAD51B (RAD51 paralog B)
- LPCAT1 (lysophosphatidylcholine acyltransferase 1)
- OGT (O-linked N-acetylglucosamine (GlcNAc) transferase)

Decreased expression (100):
- TPT1 (tumor protein, translationally-controlled 1)
- B2M (beta-2-microglobulin)
- GAPDH (glyceraldehyde-3-phosphate dehydrogenase)
- LCN2 (lipocalin 2)
- INTS6 (integrator complex subunit 6)
- EGR1 (early growth response 1)
- HLA-B (major histocompatibility complex, class I, B)
- VCL (vinculin)
- IFI6 (interferon alpha inducible protein 6)
- ANXA2 (annexin A2)
- NFAT5 (nuclear factor of activated T cells 5)
- HCN1 (hyperpolarization activated cyclic nucleotide gated potassium channel 1)
- RPL35A (ribosomal protein L35a)
- FTL (ferritin light chain)
- SP100 (SP100 nuclear body protein)
- RIGI (RNA sensor RIG-I)
- PLSCR2 (phospholipid scramblase 2)
- PERP (p53 apoptosis effector related to PMP22)
- CYP3A5 (cytochrome P450 family 3 subfamily A member 5)
- RAB7A (RAB7A, member RAS oncogene family)
- TMSB10 (thymosin beta 10)
- MX2 (MX dynamin like GTPase 2)
- AREG (amphiregulin)
- PLSCR1 (phospholipid scramblase 1)
- ZSWIM6 (zinc finger SWIM-type containing 6)
- MYO1E (myosin IE)
- RNF213 (ring finger protein 213)
- PTMA (prothymosin alpha)
- EPSTI1 (epithelial stromal interaction 1)
- TM4SF1 (transmembrane 4 L six family member 1)
- STS (steroid sulfatase)
- RPL34 (ribosomal protein L34)
- ACTG1 (actin gamma 1)
- GCLC (glutamate-cysteine ligase catalytic subunit)
- SLC38A1 (solute carrier family 38 member 1)
- XAF1 (XIAP associated factor 1)
- MT2A (metallothionein 2A)
- TJP1 (tight junction protein 1)
- STAT1 (signal transducer and activator of transcription 1)
- ERN1 (endoplasmic reticulum to nucleus signaling 1)
- EXT1 (exostosin glycosyltransferase 1)
- RPLP1 (ribosomal protein lateral stalk subunit P1)
- RSAD2 (radical S-adenosyl methionine domain containing 2)
- MUC20 (mucin 20, cell surface associated)
- S100A10 (S100 calcium binding protein A10)
- ANKRD10 (ankyrin repeat domain 10)
- RPS24 (ribosomal protein S24)
- C6orf132 (chromosome 6 open reading frame 132)
- TSC22D1 (TSC22 domain family member 1)
- MCTP1 (multiple C2 and transmembrane domain containing 1)
- CTNNA1 (catenin alpha 1)
- LMO7 (LIM domain 7)
- RPS6 (ribosomal protein S6)
- IFIT3 (interferon induced protein with tetratricopeptide repeats 3)
- TM4SF19 (transmembrane 4 L six family member 19)
- HSP90AA1 (heat shock protein 90 alpha family class A member 1)
- ARIH1 (ariadne RBR E3 ubiquitin protein ligase 1)
- EFNB2 (ephrin B2)
- LOC102724023 (glutamine amidotransferase class 1 domain containing 3B)
- RPS8 (ribosomal protein S8)
- RPS19 (ribosomal protein S19)
- TMC5 (transmembrane channel like 5)
- HLA-C (major histocompatibility complex, class I, C)
- BAIAP2L1 (BAR/IMD domain containing adaptor protein 2 like 1)
- UBAP2 (ubiquitin associated protein 2)
- GULP1 (GULP PTB domain containing engulfment adaptor 1)
- RPL23 (ribosomal protein L23)
- LAMA4 (laminin subunit alpha 4)
- POU2F2 (POU class 2 homeobox 2)
- IFIH1 (interferon induced with helicase C domain 1)
- RPL31 (ribosomal protein L31)
- TNFRSF21 (TNF receptor superfamily member 21)
- ITGA2 (integrin subunit alpha 2)
- PARP14 (poly(ADP-ribose) polymerase family member 14)
- ARL6IP1 (ARL6 interacting reticulophagy regulator 1)
- PMP22 (peripheral myelin protein 22)
- MAP7 (microtubule associated protein 7)
- VMP1 (vacuole membrane protein 1)
- VDAC1 (voltage dependent anion channel 1)
- KLF6 (KLF transcription factor 6)
- CATSPERB (catsper channel auxiliary subunit beta)
- RPL7L1 (ribosomal protein L7 like 1)
- POF1B (POF1B actin binding protein)
- RPL26 (ribosomal protein L26)
- PKM (pyruvate kinase M1/2)
- RPL12 (ribosomal protein L12)
- NABP1 (nucleic acid binding protein 1)
- H3-3B (H3.3 histone B)
- MAP3K5 (mitogen-activated protein kinase kinase kinase 5)
- STAT3 (signal transducer and activator of transcription 3)
- IER3 (immediate early response 3)
- RPL37A (ribosomal protein L37a)
- RPL38 (ribosomal protein L38)
- RPS29 (ribosomal protein S29)
- RPL28 (ribosomal protein L28)
- NT5C2 (5'-nucleotidase, cytosolic II)
- FBXO39 (F-box protein 39)
- RPLP2 (ribosomal protein lateral stalk subunit P2)
- RPL36A (ribosomal protein L36a)
- RPLP0 (ribosomal protein lateral stalk subunit P0)
